Gene list: Brexpiprazole
Species: Homo sapiens
Database: Enrichr library LINCS L1000 Chem Pert Consensus Sigs
Set type: genes differentially expressed after treatment with a drug or compound
Resource: https://maayanlab.cloud/sigcom-lincs/#/Download

Up-regulated or higher (247):
FKBP1B, CDKN1C, TPCN1, MBTPS1, HES1, CD81, CDC42EP3, SRPX, CACNA2D2, CRISPLD2, PLEKHA5, PGF, COLEC12, GNAI1, DGKD, MICAL1, EEF1A2, CENPE, TMEM243, CCN2, SNAP25, TBC1D4, CTSA, TFF3, ADCY9,
PRKDC, MXRA7, ALDH2, KRT7, KDM5D, DUSP4, HSPG2, BST2, AMDHD2, NOTCH1, CA12, LTBP3, CFB, MUC5AC, PRKCZ, DEGS1, SLCO4C1, PDIA4, COL7A1, EEF1D, MLPH, GABBR1, RGS16, HLA-DMB, PTPRN2,
NEFH, PHGDH, TPP2, ATP2A3, TACSTD2, ZFP36L1, LGALS1, TSPAN4, TSPYL5, CRTC3, SCUBE2, SOCS1, TM7SF2, BCR, AZGP1, GOLGA8H, TGFB1, PDGFRA, SLC7A8, ISYNA1, SMYD3, SCG5, PRKX, PRDX2, MAGED1,
TNFRSF21, SUCLG2, SFRP4, UAP1L1, PDE4A, ESYT1, HMOX1, LPCAT1, AKR1C1, PPP1R1A, CCL19, DAPK1, SLC19A2, BASP1, PLXNA2, NINL, LAMB1, SYNE1, TFF1, UCP2, RET, TGFBI, INPP5A, CRISP3, SUPT16H,
MDK, AKR7A2, FBN1, PHLDA2, ICAM2, NQO1, TNS2, HLA-DPA1, SH3BP4, LGALS3BP, TNK2, AGTR1, PDGFRL, WFDC2, TMT1A, GPX1, HLA-DRA, AEBP1, IGFBP4, MPRIP, PTGER2, IDH1, MGP, TMEM97, COL5A1,
VCL, DNMT3B, KCNS3, TGFB1I1, MAOA, SERPINH1, TSPAN14, AK1, LRIG1, TBL1X, MCM3, FAM149A, TMEM123, OXA1L, GSTM3, TNFSF13, ITPR3, ATP8A1, NPY1R, TGFBR2, SERPINF1, AGR2, RFTN1, TFPI2, GNG11,
TOP2A, STC1, CD79A, TTC3, FHOD1, COL16A1, NR4A1, RRBP1, LEF1, GZMK, GHR, C1QA, DNAJC12, DOCK10, CIT, CHIC2, SERPINB2, NXN, AKR1C3, GRINA, CDH11, UBE2C, ABCC3, HIP1R, AP1G2,
SFRP1, PDZRN3, WSB1, MARCKSL1, AKR1B1, TTC39A, ADCY7, PCOLCE, STAP2, MYRF, SLC39A4, HMGB2, C2CD5, DHCR24, DUSP6, PPARG, ERP29, CNPY3, RPS4Y1, NECAB3, HLA-DPB1, FN1, VAT1, EPS8, ATP6V0E2,
PFKM, DCLK1, NAV2, TRIB2, IGFBP5, CXCL12, CXCL9, NCOR1, ADCY1, EPHB2, PMM1, EIF1AY, SPINT2, GDF15, PPP3CA, LDOC1, CD74, OLFML3, PHTF2, QPRT, PAX5, ADIRF, LAMP5, AKR1C2, CYFIP2,
HPN, LIF, NBL1, THAP11, LY6E, PIK3CD, CTSC, GALC, EPHX1, LAMA5, NID2, ESRP2, SCNN1A, BGN, RNF144A, EGR3, NVL, SRC, APOE, PTDSS1, CTSH, NUPR1

Down-regulated or lower (247):
ABCA8, ABCG2, ABHD17B, ACYP2, ADA, ADRB2, AK4, ALDOB, AMPH, ANXA1, AP3S1, APOC3, AQP4, AQP9, AREG, ARPC5, ATF3, ATG5, ATP5F1C, ATP5MG, ATP5PF, AZIN1, AZU1, BAALC, BCAT1,
BCL2A1, BPGM, BRD2, BTG1, C5AR1, CAMK2N1, CANX, CAPRIN1, CARMIL1, CAV2, CCNB1, CCR1, CD59, CDC14B, CDC42, CDO1, CEMIP, CERS2, CFAP20, CHI3L1, CIAO3, CLC, CLCA4, CLIC1, CLIC5,
CLU, COMMD10, COMMD8, COX5B, CPA3, CSF3R, CSTA, CTNNA2, CX3CR1, CXCL5, CYB5R2, CYBB, CYP1B1, CYP3A5, DAXX, DAZAP2, DCTN4, DCUN1D1, DCUN1D4, DEPP1, DLST, DMD, DNAJB9, DNTT, DSP,
E2F2, EDN3, EIF5, ELANE, ELOVL2, EREG, ESR1, EXOC5, FABP1, FABP7, FCN1, FGF1, FGF9, FGFR1, FKBP5, FNDC3B, FZD3, GABARAPL2, GABRP, GIMAP4, GLE1, GLIPR1, GLUL, GNA13, GNA15,
GNAQ, GPM6B, GPR37, GRB7, GSTO1, HAPLN1, HBB, HBD, HINT1, HS3ST1, HSD11B1, HSP90AA1, HSPA8, ID4, IFI27, IFIH1, IL13RA2, IL1RN, ISCA1, ISG20, KCTD20, KHDRBS3, KIF14, KLF6, KPNA2,
KRT13, KRT14, LAIR1, LBP, LEPROT, LIMS1, LITAF, LMO4, LRRC59, LSM1, MAP3K7CL, MCOLN1, MCTP1, MEF2C, MERTK, MFAP5, MME, MMP10, MMP12, MMP7, MNDA, MPO, MREG, MRPS18B, MS4A4A,
MSR1, MTTP, MYLK, NCF2, NEK7, NFKBIE, NHERF1, NPM1, NRN1, NUP85, OLFM4, OLR1, ORM1, OXTR, PCDH9, PCK1, PDE4B, PLIN3, PMP2, PON2, POSTN, PPA1, PPM1A, PPP2CB, PRKCH,
PRPF4, PRTN3, RAB11FIP1, RAB32, RAD23B, RAP1B, RASGRP3, RDX, RHOC, RNASE2, RNF14, RPL35, RPP38, RUBCNL, S100A8, S100A9, SAP18, SCGB1D2, SCGB2A2, SCRG1, SCYL2, SDC2, SEC14L1, SEC61B, SELL,
SERPINB1, SERPINB5, SI, SLC12A2, SLC16A1, SLC1A1, SLC1A4, SLC26A2, SLC26A3, SLC2A5, SLC31A2, SMAD1, SORBS1, SPP1, SPRR1B, STX12, TAF9B, TAGLN2, TBC1D1, TCEAL9, TF, TFRC, THBS2, TIMM17A, TLR4,
TM4SF4, TMEM100, TMEM33, TMEM70, TMPO, TPD52, TRAM1, TRAPPC3, TREM1, TRPS1, TSC22D1, TSPAN5, TSPAN7, TUBB2A, U2AF1, USP7, VAMP8, VRK3, VSIG4, XRCC4, ZFP36L2, ZIC1
